Organism: Homo sapiens
Source: Enrichr library LINCS L1000 Chem Pert
Set type: genes differentially expressed after treatment with a drug or compound
Resource: https://clue.io/

Up-regulated or higher (34):
TFF1, BTG2, SLC1A1, SCGB2A2, GSTT1, TCL1A, PRG2, TXNIP, PTP4A1, ZNF318, NFIB, SRPX, CPS1, PRSS21, PNKP, PTGDS, NMU, VNN1, CXCR4, SORL1, TIAM1, NOTCH2, NID2, VDAC1, H1-2,
PAPOLA, IGF1, RUFY3, PLIN2, JUN, CCNG2, PTGS1, CRABP1, QKI

Down-regulated or lower (59):
APOD, AZGP1, CALB1, CCL18, CCL2, CDC42EP3, CEACAM6, CLCA2, CXCL1, CXCL10, CXCL5, CXCL8, CYTH1, DKK1, EGF, EMP1, ENPP2, FGFR3, FOSL1, FXYD3, FXYD5, GLUL, GSTO1, HSPA2, ICAM1,
IFIT1, IGFBP3, IGFBP5, IGFBP6, IGHM, IGKC, KRT17, KRT6A, KRT6B, LAD1, MICALL1, MMP12, PDZK1IP1, PGAM1, PI3, PLAUR, RHOBTB3, RRM2, S100A2, S100A7, S100A9, S100P, SCD, SEMA3C, SFRP1,
SORBS3, SPINK1, SPR, STC1, SYNJ2, TM4SF1, TPM4, VSNL1, XPO7

Set: LJP008 HA1E 24H-I-BET-0.12
